Organism: Homo sapiens
Source: Enrichr library LINCS L1000 Chem Pert
Set type: genes differentially expressed after treatment with a drug or compound
Resource: https://clue.io/

Up-regulated or higher (28):
BTG1, CCNG2, CD44, CPB1, DNAJC12, FAM13A, FBN2, FOXO4, GPNMB, HSD17B11, ID1, KLHL24, MAOA, MINDY1, MSN, NEAT1, NRN1, PGGHG, PSD3, SCUBE2, SFRP1, SORL1, STOM, TFPI2, TRBC1,
TXNIP, XIST, ZFP36L1

Down-regulated or lower (26):
- DDX3Y (DEAD-box helicase 3 Y-linked)
- BID (BH3 interacting domain death agonist)
- AKR1B10 (aldo-keto reductase family 1 member B10)
- TSPAN8 (tetraspanin 8)
- FEN1 (flap structure-specific endonuclease 1)
- SLC16A3 (solute carrier family 16 member 3)
- NREP (neuronal regeneration related protein)
- KDM5D (lysine demethylase 5D)
- CCNE2 (cyclin E2)
- TUBB6 (tubulin beta 6 class V)
- RGS4 (regulator of G protein signaling 4)
- MCM6 (minichromosome maintenance complex component 6)
- S100A8 (S100 calcium binding protein A8)
- TUBA4A (tubulin alpha 4a)
- PPIF (peptidylprolyl isomerase F)
- TFRC (transferrin receptor)
- EBP (EBP cholestenol delta-isomerase)
- SFN (stratifin)
- RANBP1 (RAN binding protein 1)
- DKK1 (dickkopf Wnt signaling pathway inhibitor 1)
- CDC25A (cell division cycle 25A)
- ATAD2 (ATPase family AAA domain containing 2)
- PI3 (peptidase inhibitor 3)
- ENC1 (ectodermal-neural cortex 1)
- PITX1 (paired like homeodomain 1)
- SCML1 (Scm polycomb group protein like 1)

Gene set: LJP005 MCF7 24H-GDC-0980-0.12
